# CPC006 RMUGS 6H-bms-754807-10.0

Organism: Homo sapiens
Source: Enrichr library LINCS L1000 Chem Pert
Set type: genes differentially expressed after treatment with a drug or compound
Resource: https://clue.io/

Up-regulated or higher (67):
EPOR, JUN, HTR2C, PKP3, NCR1, CDH3, ODR4, SOS2, GPRASP3, PLIN3, MAIP1, C2CD5, CYP2W1, CROCC, CNOT8, TCF3, XK, COL8A2, TALDO1, RBM15B, GRID2, DBH, CCNC, IL22RA1, CCND2,
TANC2, ALMS1, FOXG1, EBP, CHML, HTR3A, P4HA2, RECK, CUL5, ST8SIA2, GPER1, LAGE3, TM6SF1, STX1A, LOX, CEP97, ADH5, ATF4, CDHR1, CCDC91, DPT, ERLIN1, ITGA2B, BABAM2, POLR2I,
NALF2, NPRL3, GPD2, CSK, CXCR1, ITGA8, DYRK1B, ASRGL1, COLEC12, AMDHD2, DNAH9, AAK1, COG7, INTS9, ERG, ASCL1, SLC27A3

Down-regulated or lower (22):
- ABHD2 (abhydrolase domain containing 2, acylglycerol lipase)
- ACO2 (aconitase 2)
- ACTL7A (actin like 7A)
- ANAPC5 (anaphase promoting complex subunit 5)
- ATF7IP (activating transcription factor 7 interacting protein)
- ATP2B3 (ATPase plasma membrane Ca2+ transporting 3)
- DICER1 (dicer 1, ribonuclease III)
- DSG2 (desmoglein 2)
- GORASP2 (golgi reassembly stacking protein 2)
- H2BC8 (H2B clustered histone 8)
- HLA-DMA (major histocompatibility complex, class II, DM alpha)
- HLTF (helicase like transcription factor)
- HSPH1 (heat shock protein family H (Hsp110) member 1)
- LHX1 (LIM homeobox 1)
- NRG1 (neuregulin 1)
- PLSCR2 (phospholipid scramblase 2)
- PLXNA1 (plexin A1)
- RAB11FIP2 (RAB11 family interacting protein 2)
- RFX1 (regulatory factor X1)
- RPL18 (ribosomal protein L18)
- SLC29A1 (solute carrier family 29 member 1 (Augustine blood group))
- UTP25 (UTP25 small subunit processome component)
